Gene list: CPC007 VCAP 6H-BRD-K53987746-10.0
Species: Homo sapiens
Database: Enrichr library LINCS L1000 Chem Pert
Set type: genes differentially expressed after treatment with a drug or compound
Resource: https://clue.io/

Up-regulated or higher (27):
BICD2, BNIP3, BRD3OS, CAD, DTX2, ID4, IFRD1, IGFALS, IL12A, IMPDH1, KIF22, LGR4, MARS1, MEAK7, MPP3, PLXNB2, PPIA, PPP1CA, PRDM2, PRR16, RGS9, TBC1D1, TBX10, ZNF783, ZNF79,
ZNHIT2, ZNHIT6

Down-regulated or lower (7):
- ADGRE5 (adhesion G protein-coupled receptor E5)
- BAHD1 (bromo adjacent homology domain containing 1)
- CCHCR1 (coiled-coil alpha-helical rod protein 1)
- CLN3 (CLN3 lysosomal/endosomal transmembrane protein, battenin)
- CNOT6 (CCR4-NOT transcription complex subunit 6)
- EAF2 (ELL associated factor 2)
- PKIG (cAMP-dependent protein kinase inhibitor gamma)
